Organism: Mus musculus
Source: Enrichr library HDSigDB Mouse 2021
Set type: gene signatures collected for Huntington's disease research
Resource: https://www.hdinhd.org/

Genes (379):
Fam120c, Psmd14, Zdhhc17, Syne1, Trpc5, Magi2, Ctdspl, Elmo1, Ankrd12, Fbxw8, Xpr1, Meis2, Atxn1, Cdh10, Nkain3, Arhgef9, Dagla, Afap1, Pnkd, Flot2, Pabpc1, Cpne8, Eef1a2, Elapor2, Gys1,
Diaph2, Dcaf17, Copg2, Dlgap2, Cntn1, Agfg2, Eri3, Otud7b, Sfmbt2, Lrp1b, Adgrb3, Sh3gl1, Rgs7bp, Fubp1, Ank1, Slc3a2, Pcdh9, Chd4, Larp1, Sptb, Arhgap44, Cep112, Rab27b, Evl, Kcnq2,
C2cd3, Afg2a, Atp9b, Actr2, Gdpd1, Slc30a5, Cacng4, Galnt17, Arb2a, Itpr1, Dennd1b, Cdk19, Samd12, Mdh1, Dzank1, Celf4, Robo1, Setd3, Usp45, Sgce, Cacna1c, Rasgef1b, Mical3, Msantd2, Map3k13,
Mbd5, Astn1, Epm2a, Faf1, Cpeb3, Mtcl1, Rasa2, Csmd3, Ecsit, Nxpe4, Trpc7, Kif3c, Mctp1, Nup214, Rora, Hs6st3, Grin2b, Smg6, Syn3, Dgkg, Camkmt, Eef2k, Sipa1l1, Nek9, Dnm3,
Pcbp3, Cdh18, Wwc1, Atp2b2, Cdk11b, Ube2e2, Foxp1, Ago1, Tbc1d24, Vstm2a, Usp40, Tdrd3, Pkp4, Stk39, Stx18, Cntn4, Ehmt1, Med27, Smarca2, Sntb2, Zc3h13, Dpysl2, Taok1, Adamts10, Sntg1,
Arhgef1, Oxr1, Hs3st4, Mbnl1, Atxn10, Ppp1r14c, Adk, L3mbtl4, Tnrc6c, Atad2b, Foxn3, Kmt5b, Prpf40a, Fhit, Phactr1, Pip4k2a, Alk, Kdm6a, Nrg3, Glmn, Fbrsl1, Grm7, Cdc37l1, Hmgcll1, Hibadh,
Kdm5c, Rpgr, Micu1, Orc4, Kctd8, Gipc2, Phactr2, Aftph, Tox, Kdm4c, Slc24a2, Fam168a, Arhgap17, Vwa8, Eif4g3, Dctn4, Pcdh17, Adam22, Dtd1, Wdr47, Upp2, St6galnac5, Slc30a7, Opcml, Ctr9,
Jakmip1, Dnaja3, Frmpd4, Sytl5, Babam2, Kirrel3, Nav2, Sptbn1, Ano4, Kcnab1, Cuedc1, Kctd16, Wdfy3, Tenm4, Cpne4, Heatr6, Nxph1, Iqsec3, Basp1, Ntm, Sipa1l3, Samtor, Gulp1, Sorcs2, Prune2,
Tia1, Traf6, Pcsk1n, U2af1, C2cd5, Nufip2, Ggps1, Atpaf1, Tango2, Lrrc4c, Pak3, B3gat3, Adarb1, Taok3, Nova2, Ubr5, Grik4, Plekha6, Tnks2, Lgals8, Fgf12, Rufy1, Trappc9, Ptk2, Ptpn1,
Cdkl5, Hap1, Nlgn1, Hlcs, Grb2, Unc79, Farp1, Pdhb, Cnot1, Syt16, Csmd1, Nfasc, Ext1, Enox2, Lonrf2, mt-Cytb, St3gal4, Adamts6, Zc3h15, Arid5b, Vps13b, Hs3st2, Ptprr, mt-Co1, Nrg1,
Nbas, Prrc2b, Ddx1, Parp11, Cacng3, Cacna1d, Atg2a, Rps6ka2, Eda, Grk3, Ppp2r2c, Ntn1, Kif13a, Cask, Klhl29, Kcnip4, Myo1c, Tsc2, Kdm3b, Cdh13, Tanc2, Sorbs1, Ap1ar, Rmdn1, Wwox,
Slc35f3, Negr1, Enox1, Xkr6, Cntn2, Il1rapl1, Rgs7, Epha6, Rbms3, Ntng1, St3gal3, Hdac3, Pura, Rarb, Arpc1a, Snx4, Cul5, Galnt18, Large1, Gramd1b, Fkbp5, Klf8, Tnr, Stau2, Zmat4,
Galntl6, Spock3, Prickle2, Rbfox1, Grm5, Rab3b, Prkag2, Cadm2, Zc3h6, Rab3gap1, Lonp2, Gtf3c1, Ptprm, Phc2, Ric8b, Fer, Ubr3, Cept1, Col25a1, Grm1, Igf1r, Lrrc49, Ubac2, Sertad2, Tln2,
Dgkb, Rhot1, Grin2a, Cpeb1, Timmdc1, Map4k5, Me3, Sppl3, Robo2, Luzp2, Chd6, Zmiz1, Reep1, S100pbp, Mtus2, Susd4, Hipk2, Cplx1, Dstyk, Pi4ka, Birc6, Ranbp17, Plxna4, Mgat5, Myt1l,
Zmym2, Cbx5, Tbc1d30, Map4, Cntn5, Gab3, Lrrtm4, Snx32, Cacna1e, Focad, Gns, Slc2a3, Arhgap26, Mapt, Nrf1, Igsf21, Olfm2, Ino80d, Pde4a, Cacna1b, Abat, Cyfip1, Mphosph9, Txndc11, B3galt1,
Nr2c2, Clstn2, Ero1a, Tmem130

Gene list: Genes Up-Regulated In Sst/Npy-expressing Interneurons Of zQ175DN Vs WT PMID32681824
Study: PMID:32681824
